# OCEL1

Organism: Homo sapiens
Source: CM4AI KOLF21J CRISPRi Gene Perturbation Atlas, Harmonizome

Up-regulated genes (225):
AADACL3 AANAT ADD2 AGGF1 AHSG ALAS2 ALG10B ANGPTL4 ANOS1 APOBEC4 APOC2 ARHGAP9 ARHGEF33 ASCL1 ASCL5 ATP1A4 ATP2B3 BAP1 BCAT2 BHMT2 BIN2 BPIFC BTBD16 BTBD19 C1QA
C6orf58 C9orf43 CATSPER4 CCDC187 CCL5 CD274 CDKN2B CDSN CIMAP1D CKM CLDN34 CLEC18A CLEC5A COA3 COL15A1 CREG2 CRLS1 CRYGN CSAG3 CTSO CYP2E1 DBH DKK3 DPF3 DUSP29
DYNAP EIF2S3B EIF3CL ENTPD3 ERICH6 EZHIP FAM193A FAM194C FAM209A FEN1 FER1L6 FETUB FGF7 FOLR2 FRMPD1 GAPDHS GARIN1A GMFG GOLGA7B GPR142 GPR31 GRXCR2 GSTM4 H2BC8 H4C4
HEPN1 HGD HRH1 HTRA4 IER5L IL12B IL15RA IL1R1 IL21R IL5 INAVA IZUMO3 KCNA3 KCNK18 KCNT1 KHDC3L KIAA1755 KNG1 KREMEN1 KRT7 KRTAP13-4 L3MBTL1 LIX1 LMNTD1 LOC122526780
LRP1B LRRC61 LST1 LTA LTA4H LVRN LY96 LYL1 MAEL MGST2 MIP MOBP MORN5 MROH8 MS4A14 MSLN MUC6 NEDD8 NEFL NHERF4 NMUR1 NOX1 NPBWR1 NPFFR2 NUTM2B
NUTM2D NXPE4 ODR4 OPRK1 OR2A12 OR9H1 OXER1 PCDHB1 PCDHGB2 PDE6A PGBD1 PHETA2 PHF13 PIK3R6 PITX1 PKP1 PLEKHM3 POSTN POTEF POU2AF3 POU2F3 PPP1R13L PRM1 PRR35 PRSS21
PRSS33 PTH1R PTPRF PTPRH QRFP QRICH1 REELD1 RGCC RHOXF2 RNF148 RNF17 RPRD2 RRAGD RTN4IP1 SBSN SCN10A SEC14L2 SELENON SFRP4 SGPP2 SHBG SIGLEC11 SIRT5 SLC10A4 SLC17A3
SLC1A7 SLC22A14 SLC26A4 SLC37A2 SLC5A1 SLCO1C1 SLURP2 SLX1B SMIM31 SOHLH1 SOX30 SPDYE9 SPINK13 SPMIP2 STAB1 STS STYXL2 SYT15 TAS2R13 TAS2R3 TBX6 TEKT2 TFAP2A TFEB TGM3
TGM6 TIMM17B TMEM139 TMEM208 TMEM235 TNFRSF6B TNFSF8 TONSL TRPC5OS TSSC4 TSSK1B TXLNB TXNDC8 UBE4A UCP1 UNC5D VN1R2 VRTN VXN WAS WNT7B ZC2HC1B ZNF205 ZNF345 ZNF607
